Organism: Rattus norvegicus
Source: Enrichr library DrugMatrix
Set type: genes differentially expressed in rat or human cells and tissues after a compound
Resource: https://ntp.niehs.nih.gov/drugmatrix/

Up-regulated or higher (314):
A2m, Acox1, Acox2, Acsl4, Agpat2, Agt, Ahcy, Akr1c14, Akr7a3, Alas1, Alb, Apcs, Apoa1, Apoe, Aspg, Atad3a, Tat, Atp1b1, Atp5f1d, Atp5mc1, Atp5mc3, Atp5pb, Atp5po, Atp6v1h, Babam2,
Bckdhb, Bet1, Bpnt1, Btf3, C18h18orf32, C1qbp, C4bpb, C5l1, C9, Casp4, Cavin3, Cbr4, Ccdc86, Cd1d1, Cdc42, Churc1, Ciapin1, Cisd1, Cks1b, Col4a1, Cops9, Cox10, Cox5a, Cpt1a, Creg1,
Csde1, Ctsl, Cxcl1, Cyb5a, Cycs, Cyp1a1, Cyp1a2, Cyp2c22, Cyp2c6, Cyp3a23-3a1, Ddx1, Degs1, Uox, Eif2s1, Eif2s2, Eif3g, Eif4a1, Eif4e2, Emc3, Epb41l5, Ephx1, Esd, Fah, Fam98a, Farsb,
Fbp1, Fbxo9, Fgb, Fh, Fmo3, Fmo5, G3bp2, Gadd45a, Gar1, Gc, Gemin6, Glyatl2, Gnmt, Gnpnat1, Grpel1, Gsta2, Gstm1, Gsta3, Gys2, Hacl1, Herpud1, Hmox1, Hnrnpf, Hnrnpk, Hp, Hpn,
Hprt1, Hsd17b12, Hspa13, Hspa5, Hspa8, Hspb8, Hspe1, Idh3g, Ifrd1, Igfbp3, Il6r, Immt, Inpp5f, Insig2, Ipo7, Itih4, Itpa, Jagn1, Kgd4, Klf15, Lamtor1, Lamtor3, Lcn2, Ldha, LOC100912041,
LOC679725, Lrpprc, Manf, Marchf6, Mat1a, Mat2b, Mcee, Mdh1, Mfsd2a, Micos10, Minpp1, Mrfap1, Mrpl11, Mrpl17, Mrpl18, Mrpl43, Mrps12, Mrps16, Mrps18b, Mrps24, Mrps31, Mrps35, Mrps7, Mrto4, Msrb1,
Mtch2, Ndufa5, Ndufb5, Ndufb8, Nfe2l2, Nifk, Nipsnap1, Nob1, Npm1, Nqo1, Nr1i2, Nsun2, Nudt21, Orm1, Ovca2, Pacc1, Pah, Parl, Pbld1, Pcsk6, Pfkfb1, Pgam1, Phb2, Pitpnb, Plau,
Plpbp, Plrg1, Pnpla2, Polg2, Polr2i, Popdc2, Ppa1, Ppcs, Ppif, Ppp1r3c, Ppp2ca, Ppp2r1b, Prdx2, Prps1, Psma1, Psma2, Psma5, Psma6, Psmc1, Psmc2, Psmc5, Psmd3, Psmd6, Psmd9, Psmg1,
Ptgis, Pttg1ip, Puf60, Pum3, Pxmp4, Rab5if, Rack1, Rad23b, Rbm3, Rbp1, Rcl1, Rdh16, Retreg1, RGD1561181, RGD1563521, RGD1564906, Rnf139, Rpl10, Rpl10a, Rpl12, Rpl18, Rpl23, Rpl29, Rpl32, Rpl39,
Rps10, Rps11, Rps15, Rps17, Rps19, Rps20, Rps3a, Rps6, Rps8, Rraga, Sar1b, Sdf2l1, Sdhb, Sdhd, Sds, Sec11a, Sec22b, Selenbp1, Selenop, Sephs2, Serp1, Serpina3c, Serpina3n, Serpind1, Serping1,
Slc25a20, Slc25a25, Slc25a3, Slc25a33, Slc2a2, Slc37a4, Slc38a2, Slc38a3, Slc3a2, Smim14, Smim7, Snrnp25, Snrpel1, Snw1, Sod2, Sparc, Srm, Srsf3, Srsf5, Srxn1, Stap2, Stat3, Sult1e1, Sumo3, Swi5,
Tars1, Tcp1, Tfrc, Timm10, Timm17a, Timm21, Timm8a1, Tm4sf4, Tmed10, Tmed7, Tmem126a, Tmem14c, Tmem176a, Tnfaip1, Tomm22, Tp53i13, Tprg1l, Tsku, Ttc1, Tubb4b, Ube2b, Ube2g2, Ube2v2, Ubl4a, UGT1A6,
Uqcrh, Urah, Use1, Uso1, Usp2, Usp5, Vdac2, Vdac3, Vps29, Wdr12, Wdr83os, Yars1, Zfp354a

Down-regulated or lower (286):
Ibsp, Cyp4f6, C3, Cyp51, Ftcd, Cdc50a, Gck, Cnn3, Txndc15, Uqcrc2, Stt3b, Mag, Furin, St3gal6, Bkgd, Shmt2, Clu, Comt, Mrps5, Tmbim6, Slc10a1, Prkd3, Baat, Araf, Tacr1,
Acsl1, Asic3, Ugdh, Nfib, Rida, Adtrp, Ppm1f, Ugt2b15, Ankrd46, Gstt3, Dlc1, Helz2, Clpx, Ywhag, Amacr, Wbp2, Adh1c, Diaph1, Tmem150a, Mvd, Cyp2f4, Hand1, C8b, Ca3, Selenof,
Map2k5, Adra1b, Srd5a1, Mgat4b, Lamp2, Sigmar1, Tspan12, Dapk1, Lamtor2, Slc40a1, Tnf, Prdx1, Cyp2e1, Carhsp1, Nme3, Ghdc, Fzd5, Gclm, Tram1, Apoa2, Cxxc5, Rarres2, Acaa2, Nsdhl, Banf1,
Glod5, Sert1, Vegfa, Dhtkd1, Slc7a9, Mpst, RGD1565157, Dram2, Hmgcs1, Smad5, Dnase1l3, Cyp2a2, Cept1, Capn15, Fasn, Slc19a2, Pecr, Cdh1, Laptm4b, Dhrs3, Rnf10, Plekhb1, Psmb7, Pmvk, Cdip1,
Slco2b1, Msmo1, Fbxw5, C13h1orf115, Katnbl1, Pdia4, Hsd17b10, Mrnip, Tcea3, Akap4, Aldh3a2, Mpc1, Pdia5, Faap24, Cyp8b1, Tmem205, Rnf19a, Shfl, Pck1, Cxcl12, Cpn1, Mtarc2, Stradb, Acadm, Ethe1,
C1s, Apoa5, Tmed9, Avpr1a, Fads1, Ndufa3, Tmt1a, Pklr, Dnpep, Znrf1, Cebpa, Tmem256, Rbm8a, Tsen34, Pgap6, Atosa, Arhgef19, Tgm2, Nipsnap3a, Depp1, Dgat2, Cd74, Gbe1, Bri3, Cyp2c11,
Rbm25l1, Upb1, HSD3B, Xylb, Adora3, Serpini2, Plg, Vps51, Mgst1, LOC120101643, Dusp2, Slc27a2, Mxd4, Pabir1, Abtb2, Kcna2, Ccl6, Idi1, Csad, Echdc2, Eci3, Adh4, Slc22a7, Lrp1, Xirp1,
Myh9, Sod1, Fads2, Sdc2, Grhpr, Hhex, C1qa, Pts, Tsc22d1, P4hb, Hsd17b2, G6pc1, Erlin1, Adipor2, Serpina10, Osgin1, Atp5f1a, Prelid1, Wbp1l, Azgp1, Oaf, Inhbe, Crym, Retsat, Aadat,
Ubqln1, Fabp7, Chmp5, Pemt, Pgrmc2, Hmga2, F10, Lage3, Rnase4, Fabp1, Slc25a30, G0s2, Rai14, Mif, Asgr2, Isca2, Txn1, Ei24, Pdia3, Fth1, Khk, C2, Nt5e, Adra2b, Enpp3,
Acly, Wfdc2, Decr1, C4bpa, Tm9sf2, Enpep, Rfc1, Arf5, Lhfpl3, Scn4a, Hrg, Lipc, Abcb11, Pon1, Ctdsp1, Nrep, Pnrc1, Perp, Slpi, Asgr1, Stac3, Cth, Kmt2b, Sub1, Mgmt,
Tln2, Vtn, Ugp2, Tgoln2, Alad, Pld2, Hnrnpm, Rpsa, Acss2, Aldh6a1, Amfr, Hao2, Dpys, Pigr, Acadl, Pxmp2, Maob, Fahd2a, Kank1, Mgat3, Rrp7a, Spon2, Ddc, LOC100125365, Ehhadh,
Cyp3a18, Zfp36l1, Apoc1, Slc39a8, Gucy1b2, Abcc6, Myd88, Ammecr1l, Pyroxd2, SULT1C1, Ang

Gene set: Phenothiazine-386 mg/kg in Corn Oil-Rat-Liver-0.25d
